# Celecoxib DB00482 human GSE54657 sample 2501

Organism: Homo sapiens
Source: Enrichr library Drug Perturbations from GEO
Set type: genes differentially expressed after treatment with a drug or compound
Resource: http://www.ncbi.nlm.nih.gov/geo/

Up-regulated or higher (347):
AADAC, ABCA5, ABHD3, ACADSB, ACOT8, ACYP2, ADI1, AGR2, ALDH1A1, ANG, ANGPTL5, ANKMY2, ANKRD46, APLF, APOA2, ARHGEF3, ARL15, ARL6, ARRDC3, ARRDC4, ATP10D, ATP6V1D, ATPAF2, BAGE4, BCHE,
BCKDHB, BEND6, BIK, BORCS7, C5, CA13, CAB39L, CADPS2, CC2D2B, CCDC141, CCDC30, CCSER1, CD58, CDC37L1, CDKL4, CEACAM1, CEACAM5, CEMIP, CFHR1, CFHR2, CFTR, CILK1, CLN5, CLXN, COX7B,
COX7B2, CPVL, CRBN, CREBRF, CREG1, CSN1S2AP, CXCL17, CYP1A1, CYP2B7P, CYP3A4, CYP4V2, CYP4Z2P, DDIT3, DECR1, DNAI7, DOCK11, DOP1A, DPY19L3, EDEM3, EFL1P1, EID1, ELMOD2, ELOVL7, EPCIP-AS1, EPHX4,
ERCC8, ERO1B, ESRRG, ETFDH, EXTL2, F5, FABP4, FAM120C, FGA, FGF7P6, FGG, FHIT, FMO5, FNIP2, FSD2, FUT1, GBA1LP, GCLC, GDAP1, GDF15, GIMAP4, GLS, GNGT1, GNPDA1, GPHN,
GSTA1, H2AC12, H2AC14, H2AC8, H2BC17, H4C8, HCFC2, HCG4, HEPACAM2, HGD, HIBCH, HSD17B11, HSPA13, IDO2, IFNA10, IFNA16, IFNE, IGFL4, IL33, IZUMO1, KIAA0825, KLHL24, KNG1, L3HYPDH, LAMTOR3,
LINC00174, LINC00994, LMNTD1, LOC100128988, LOC100130269, LOC100287290, LOC157740, LOC284788, LOC646358, LRCH2, LRRC28, LRRC31, LRRC34, LRRD1, LY96, MANBA, MANSC1, MAOA, MAP3K5, MAPRE3, MBLAC2, MBNL3, MCOLN2, MCTP1, ME1,
MINAR1, MINPP1, MIR1-2, MIR101-2, MIR15B, MIR190A, MIR29A, MIR29B1, MMP1, MRRF, MTRES1, MUC13, N4BP2, NADK2, NAG18, NCOR1P1, NDUFAF1, NDUFB5, NECTIN3, NIN, NIPSNAP3A, NMRAL2P, NMUR2, NR4A2, OMA1,
OR13G1, OR51A2, OR51B4, OR52B6, OR5D14, OR6K6, OR6M1, OR8K3, OSTM1, P3H1, PCCA, PGAP1, PGBD2, PIGF, PIGM, PKD1L1-AS1, PKIB, PLEKHS1, PNLIPRP3, PNPLA8, PON2, PPARGC1A, PRAF2, PRO2964, PTGES2-DT,
RAD51B, RBBP9, RBMY1A1, RBMY2EP, REG1A, REG1CP, REG4, RNASE6, RNF133, RNF148, RNU4-1, RNU4-2, RNU5D-1, RNU5F-1, RPA2, RPL23AP53, RPP40, RPS6KA5, RPSAP52, RXFP1, SAMD12, SAMD5, SARAF, SCARNA1, SCARNA22,
SCARNA23, SCARNA4, SCARNA5, SCARNA6, SCARNA7, SCARNA8, SCARNA9, SCARNA9L, SCG3, SCP2, SEMA3C, SEPSECS, SERPINB4, SERPINI1, SGK3, SIRT2, SLC1A3, SLC40A1, SLC4A4, SLC7A11, SLC9A2, SLC9A4, SLC9B1, SMIM24, SMPDL3A,
SMPX, SNORA14A, SNORA20, SNORA28, SNORA49, SNORA52, SNORA59A, SNORA70C, SNORA73A, SNORA80E, SNORD105, SNORD114-2, SNORD115-14, SNORD115-15, SNORD115-21, SNORD115-24, SNORD115-27, SNORD115-3, SNORD115-7, SNORD115-8, SNORD116-14, SNORD116-16, SNORD116-25, SNORD15A, SNORD45B,
SNORD46, SNORD54, SNORD60, SNORD61, SNORD63, SNORD68, SNORD82, SOAT1, SPINK1, SPMIP10, SPTLC3, SQSTM1, STK33, STOX1, SUCLG1, SUGT1P1, SULT1C4, SULT2A1, SYNJ2BP, SYNPO2, TAS2R13, TBC1D19, TBC1D32, TBC1D8B, TCEAL8,
TCP11L2, TEFM, TEX15, TEX55, TEX9, THAP9, THUMPD3-AS1, TMEM116, TMEM117, TMEM144, TMEM232, TMEM38B, TMEM45B, TMLHE-AS1, TMPRSS11B, TMX4, TSBP1, TSHR, TSPAN5, TTC13, TTC14, TTC32, TTC39B, TTN, TXNIP,
UBE2D4, UBR7, USP26, USP32P1, UST, VPS8, VTRNA1-1, VTRNA1-2, VTRNA1-3, WDPCP, WDSUB1, WIPI1, XCL2, ZDHHC21, ZNF30, ZNF32, ZNF439, ZNF569, ZNF615, ZNF737, ZNF81, ZNF90

Down-regulated or lower (253):
ACAT2, ACOT4, ACSM2A, ACTG2, ACTN1, ADAMTSL4, ADCY10P1, ADGRF5, ADGRG3, ADH4, AHNAK, AJUBA, ALDOC, AMIGO2, ANKRD1, ANO1, ANXA3, ANXA5, AP1S3, APOBEC2, APOBEC3B, APOBEC3G, APOL1, ARHGDIB, ARMC3,
ASS1, AURKA, B3GAT3, B3GNT2, BCL3, BDKRB1, BTBD2, BUB1B, C4BPB, C6orf132, CACNG6, CAMK2A, CCDC80, CCN1, CCN2, CCNB3, CD177, CDC23, CENPA, CEP170P1, CEP55, CFAP210, CHI3L1, CIBAR1, CLDN1,
CLDN6, CLTB, CMIP, CMKLR2, CNN2, CPM, CREB5, CRYBG2, CSNK2A2, CSRP1, CYTH3, CYTOR, DDX46, DGKB, DHCR24, DHCR7, DNMT3B, DPYSL3, DRAP1, DYNLT3, EDN1, EHF, ELOVL2-AS1, ENAH, ERRFI1,
FASN, FDFT1, FGF16, FILIP1, FILIP1L, FLG, FLJ25715, FLJ45825, FLJ45832, FLNA, FLNB, FOLH1, FPR1, FSCB, FSTL3, GBP3, GCNT4, GJA5, GJB3, GLRA2, GPR151, GPRC5B, GPX5, GRAP, GRK3,
HDGF, HEG1, HLA-DPB2, HMGA1, HMGCS1, HMX2, HSD3B1, HSPB8, HYAL1, IDI1, IDO1, IFFO2, IGF1, IGFL2, IGLON5, IGSF9B, IL32, INSIG1, IQCF2, ITPRID2, JPT1, KCNJ15, KDM6A, KHSRP, KIAA0930,
KIF23, KLRC4-KLRK1, KPNB1, KRT80, KRTAP21-2, L1CAM, LAMC2, LDHAL6B, LDLR, LINC00242, LINC00260, LINC01101, LINC01559, LIPG, LIPN, LOC100130876, LOC100131510, LOC100506571, LOC388022, LOC441233, LPIN1, LRRN1, LUZP4, MAP1B, MAP2,
MAPKAPK2, MBNL2, MED15, MGLL, MIR145, MIR33A, MIR516B2, MIR517C, MMD, MMP24, MSMO1, MTA1, MTHFD1L, MYADM, MYBL2, MYH9, MYL9, NAV2, NCAPD2, NEDD9, NID1, NOL4, NPPB, NPVF, OGN,
OR13C4, OR1F2P, OR2T27, OR2T8, OR51F2, OR5B2, OR7E24, OR8I2, OTUD1, PALLD, PARP16, PCBP2, PCBP3, PCDHB1, PLAAT2, PLAT, PRAG1, PSG2, PSORS1C3, RALGPS1, RASGRP1, RBPMS, RDM1, RUMY1, RUMY4,
S100A3, S100A7A, SAMD4A, SCEL, SCNN1A, SEMA7A, SERPINB1, SF3A2, SIPA1L2, SLC15A2, SLC23A3, SLC34A2, SLC36A3, SLC7A5, SLC7A7, SLN, SNORD115-41, SNORD116-6, SNORD13P1, SOCS2, SPACA4, SPANXN2, SQLE, SRF, ST3GAL4,
STX1B, SUPT20HL2, TAFA1, TAGLN, TENM3, TFPI2, THBS1, TIMP2, TM4SF1, TMEM31, TMSB4X, TMSB4XP6, TPM4, TRIB1, TRIM16, TSPAN14, TUBB4B, TUBBP5, UBASH3B, ULBP2, VCL, VIL1, WDR1, WEE1, YTHDF1,
ZDBF2, ZFP36L2, ZYX

Study: GSE54657
